Gene set: CPC006 A549 6H-cay10618-10.0
Species: Homo sapiens
Database: Enrichr library LINCS L1000 Chem Pert
Set type: genes differentially expressed after treatment with a drug or compound
Resource: https://clue.io/

Up-regulated or higher (120):
- CEP72 (centrosomal protein 72)
- KLK13 (kallikrein related peptidase 13)
- NAXD (NAD(P)HX dehydratase)
- DCAF10 (DDB1 and CUL4 associated factor 10)
- CDH3 (cadherin 3)
- ATP2C1 (ATPase secretory pathway Ca2+ transporting 1)
- IL6ST (interleukin 6 cytokine family signal transducer)
- HACD3 (3-hydroxyacyl-CoA dehydratase 3)
- IGFBP2 (insulin like growth factor binding protein 2)
- CHD8 (chromodomain helicase DNA binding protein 8)
- REX1BD (required for excision 1-B domain containing)
- CAPN10 (calpain 10)
- HEMK1 (HemK methyltransferase 1, mitochondrial release factors N(5)-glutamine)
- CHMP1B (charged multivesicular body protein 1B)
- ADH5 (alcohol dehydrogenase 5 (class III), chi polypeptide)
- CA14 (carbonic anhydrase 14)
- ITPR1 (inositol 1,4,5-trisphosphate receptor type 1)
- FNDC4 (fibronectin type III domain containing 4)
- IGFBP1 (insulin like growth factor binding protein 1)
- UBQLN2 (ubiquilin 2)
- UBE2C (ubiquitin conjugating enzyme E2 C)
- C1orf56 (chromosome 1 open reading frame 56)
- FOXRED2 (FAD dependent oxidoreductase domain containing 2)
- COL4A3 (collagen type IV alpha 3 chain)
- ACTG1 (actin gamma 1)
- CEP85 (centrosomal protein 85)
- JUN (Jun proto-oncogene, AP-1 transcription factor subunit)
- PGRMC1 (progesterone receptor membrane component 1)
- CACNG4 (calcium voltage-gated channel auxiliary subunit gamma 4)
- NOLC1 (nucleolar and coiled-body phosphoprotein 1)
- EZH2 (enhancer of zeste 2 polycomb repressive complex 2 subunit)
- EDA (ectodysplasin A)
- TRIM13 (tripartite motif containing 13)
- ZSCAN16 (zinc finger and SCAN domain containing 16)
- CPN2 (carboxypeptidase N subunit 2)
- HMGA2 (high mobility group AT-hook 2)
- C2CD5 (C2 calcium dependent domain containing 5)
- CLN8 (CLN8 transmembrane ER and ERGIC protein)
- ASRGL1 (asparaginase and isoaspartyl peptidase 1)
- HSD17B11 (hydroxysteroid 17-beta dehydrogenase 11)
- GULP1 (GULP PTB domain containing engulfment adaptor 1)
- GABRB3 (gamma-aminobutyric acid type A receptor subunit beta3)
- UTP14A (UTP14A small subunit processome component)
- C5 (complement C5)
- CIB2 (calcium and integrin binding family member 2)
- CCDC59 (coiled-coil domain containing 59)
- PLCE1 (phospholipase C epsilon 1)
- DLEC1 (DLEC1 cilia and flagella associated protein)
- CNTN1 (contactin 1)
- AQP1 (aquaporin 1 (Colton blood group))
- CACNG5 (calcium voltage-gated channel auxiliary subunit gamma 5)
- CCL25 (C-C motif chemokine ligand 25)
- ATXN2L (ataxin 2 like)
- SLC38A6 (solute carrier family 38 member 6)
- PRCP (prolylcarboxypeptidase)
- EDA2R (ectodysplasin A2 receptor)
- PAX4 (paired box 4)
- POP5 (POP5 ribonuclease P/MRP subunit)
- AURKA (aurora kinase A)
- NPY (neuropeptide Y)
- EPOR (erythropoietin receptor)
- CHCHD7 (coiled-coil-helix-coiled-coil-helix domain containing 7)
- GLP2R (glucagon like peptide 2 receptor)
- IKBKE (inhibitor of nuclear factor kappa B kinase subunit epsilon)
- COCH (cochlin)
- IL22RA1 (interleukin 22 receptor subunit alpha 1)
- ZYX (zyxin)
- ASAP3 (ArfGAP with SH3 domain, ankyrin repeat and PH domain 3)
- CHP2 (calcineurin like EF-hand protein 2)
- ALDH7A1 (aldehyde dehydrogenase 7 family member A1)
- CLDN7 (claudin 7)
- CDH2 (cadherin 2)
- FRMPD1 (FERM and PDZ domain containing 1)
- RFX1 (regulatory factor X1)
- ERC2 (ELKS/RAB6-interacting/CAST family member 2)
- ALG8 (ALG8 alpha-1,3-glucosyltransferase)
- DR1 (down-regulator of transcription 1)
- TANC2 (tetratricopeptide repeat, ankyrin repeat and coiled-coil containing 2)
- FAM149B1 (family with sequence similarity 149 member B1)
- ZSCAN12 (zinc finger and SCAN domain containing 12)
- SLC5A6 (solute carrier family 5 member 6)
- PTPN1 (protein tyrosine phosphatase non-receptor type 1)
- ITGA7 (integrin subunit alpha 7)
- SNCA (synuclein alpha)
- DYNC2LI1 (dynein cytoplasmic 2 light intermediate chain 1)
- SLC3A2 (solute carrier family 3 member 2)
- PHKB (phosphorylase kinase regulatory subunit beta)
- PLXNB1 (plexin B1)
- ZPBP (zona pellucida binding protein)
- TCERG1 (transcription elongation regulator 1)
- SIKE1 (suppressor of IKBKE 1)
- FBXL12 (F-box and leucine rich repeat protein 12)
- COL8A2 (collagen type VIII alpha 2 chain)
- NPAS2 (neuronal PAS domain protein 2)
- SOX11 (SRY-box transcription factor 11)
- NOS3 (nitric oxide synthase 3)
- C1orf35 (chromosome 1 open reading frame 35)
- APBB2 (amyloid beta precursor protein binding family B member 2)
- ZRSR2 (zinc finger CCCH-type, RNA binding motif and serine/arginine rich 2)
- ZNHIT1 (zinc finger HIT-type containing 1)
- CEP76 (centrosomal protein 76)
- GRM5 (glutamate metabotropic receptor 5)
- ZZEF1 (zinc finger ZZ-type and EF-hand domain containing 1)
- CHN1 (chimerin 1)
- ATP1A1 (ATPase Na+/K+ transporting subunit alpha 1)
- LOXL3 (lysyl oxidase like 3)
- CLTA (clathrin light chain A)
- KIAA0753 (KIAA0753)
- BBX (BBX high mobility group box domain containing)
- JPT2 (Jupiter microtubule associated homolog 2)
- ASMT (acetylserotonin O-methyltransferase)
- NOTCH1 (notch receptor 1)
- IKZF1 (IKAROS family zinc finger 1)
- SIRT3 (sirtuin 3)
- SLC22A1 (solute carrier family 22 member 1)
- MNAT1 (MNAT1 component of CDK activating kinase)
- ADCY2 (adenylate cyclase 2)
- C11orf71 (chromosome 11 open reading frame 71)
- ANP32A (acidic nuclear phosphoprotein 32 family member A)
- MAIP1 (matrix AAA peptidase interacting protein 1)

Down-regulated or lower (66):
CRYGC, ESR1, PPP1R7, TAFAZZIN, CDC45, TUBB6, PRDM14, ABCG1, PRKCI, TSR3, B3GALT1, DAP, DOCK10, MLN, ATXN7L1, CDC6, IVD, INTS9, ECPAS, ALDOA, PPWD1, ANKRD12, HTR4, NRAS, FCAR,
DCAF7, PPP2R5A, PTK2B, STAT3, EGFR, CEACAM4, HNRNPH2, IPO7, COX7B, MELK, HADHA, ALDH9A1, GRM1, CD68, SQSTM1, IL17RC, AICDA, CUL9, TMEM109, COG7, CLEC1B, GOLT1B, PGAP4, EP300, ACSL5,
IL13RA1, CCND3, KIAA0319L, MYO1F, CDC16, ZNF232, HROB, TIMM22, COX7A2, GINS2, ACSL1, MBNL1, VAMP2, CD320, CCL22, SNHG20
